Genes Down-Regulated In Cerebellum Of 18 Week Old Atxn 1 154Q/2Q Mice Treated With ASO Vs Vehicle GSE114674
Mus musculus, Enrichr library HDSigDB Mouse 2021

Study: GSE114674
Set type: gene signatures collected for Huntington's disease research
Resource: https://www.hdinhd.org/

Genes (368):
Abat, Abca1, Abhd4, Acan, Acsf2, Acsl3, Acta2, Adamts20, Adamtsl4, Adcyap1r1, Adgrg1, Adora2b, Agt, Aif1, Aif1l, Ak3, Ak7, Akr1b7, Anln, Antxr1, Ap1s2, Apod, Apoe, Aqp4, Arhgap24,
Arhgdig, Arhgef28, Arid5a, Arnt2, Arsb, Asap3, Aspa, Aspg, Atp13a4, Atp8b2, Basp1, Bcas1, Blnk, Bmp2k, C1qb, C1qc, C1ql3, C1qtnf5, C3, C3ar1, C4b, Carhsp1, Carns1, Casp3, Castor1,
Ccdc3, Ccdc80, Ccnd1, Cd38, Cd63, Cd68, Cd84, Cdh6, Cdk18, Cdon, Cela1, Cerox1, Cers2, Chac1, Chrm2, Chst3, Cldn11, Clic4, Clu, Cmtm5, Cnp, Cnpy2, Cobll1, Coch, Col16a1,
Cpm, Cpne6, Creg2, Csf1, Csf1r, Csf3r, Csgalnact1, Csrnp3, Cst3, Ctss, Ctxn1, Cx3cr1, Cyp26b1, Cyp4x1, Cyth4, Cytl1, Dnah12, Dock10, Dock8, Dpy19l1, Dpysl3, Ecel1, Ecm2, Edil3, Ednrb,
Efhd1, Efnb3, Ehd3, Elavl2, Elovl1, Emilin2, Emp2, Endod1, Enpp4, Enpp6, Epb41l2, Ephb1, Eps8, Erbb4, Erbin, Ermn, Etnppl, Eva1a, Evi2a, Fa2h, Fabp5, Fam163b, Fam216b, Flnc, Gab1,
Gabra3, Gal3st1, Galnt15, Gask1a, Gatm, Gdpd2, Gfap, Gfra1, Gja1, Gjb1, Glud1, Gng11, Gpr139, Gpr17, Gpr34, Gpr37, Gpr83, Gprasp2, Gprin3, Grm5, Gstp1, Hadhb, Hapln1, Hapln2, Hcls1,
Hexa, Hexb, Homer2, Hs3st2, Hs3st4, Hvcn1, Ifit3, Igsf11, Il33, Inpp4b, Inpp5d, Insc, Isoc1, Itgam, Itgb2l, Itgb4, Itm2c, Itpkb, Jam3, Kcnc2, Kcnk13, Kcnq3, Kcns3, Klk6, Lag3,
Laptm5, Lcp1, Lgals9, Lhfpl2, Lhfpl3, Limk1, Litaf, Lix1, Lmo4, Lpar1, Lpl, Lrrn1, Lxn, Lzts1, Mag, Mal, Mamdc2, Man2b1, Map3k20, Marchf1, Marchf8, Matn4, Mbp, Mcf2, Meis2,
Miat, Mlc1, Mmd2, Mobp, Mog, Mpped1, Mturn, Mxra7, Myl9, Myrf, Nckap1l, Nde1, Ndrg1, Ndst4, Nfam1, Ngef, Nkain1, Nkain2, Nnat, Npas3, Npc1, Npsr1, Nrbp2, Nrsn1, Ntng2,
Ntrk2, Olfm4, Olig1, Olig2, Oprl1, P2ry13, Pacs2, Padi2, Papss2, Paqr6, Parvg, Pcdh10, Pde1b, Pde8a, Pdgfd, Pdlim2, Pex5l, Pfpl, Pgm5, Phgdh, Phkg1, Phyhd1, Pik3r1, Pip4k2a, Pla2g7,
Plaat3, Plcl1, Pld4, Plek, Plekhb1, Plekhh1, Plin3, Pllp, Plp1, Plxnb3, Pm20d1, Pmepa1, Pnma2, Ppip5k2, Prdx6, Prr18, Prr5l, Psat1, Pter, Ptgr2, Ptk2b, Ptprc, Qdpr, Rab31, Ramp1,
Rarres1, Rasal3, Rasgef1b, Rasgrf2, Rasgrp3, Rassf4, Rftn1, Rgs20, Rgs4, Rgs6, Rhog, Rida, Rlbp1, Rnd2, Rps6, S100a1, Sall1, Sash1, Sdc1, Sdk1, Sec14l5, Selenbp1, Selenop, Selplg, Sema3a,
Serpine2, Sfxn5, Sh3gl3, Sh3tc2, Shisal1, Shtn1, Slain1, Slc17a6, Slc1a2, Slc25a13, Slc25a18, Slc2a4, Slc38a1, Slc38a3, Slc39a12, Slc6a11, Slc6a5, Slc7a2, Slco2b1, Slit1, Sln, Smco3, Sned1, Sox10, Sparcl1,
Spp1, Srebf1, Stk32c, Stx1a, Stxbp6, Suclg2, Sulf2, Sytl2, Tead1, Thbs2, Tle4, Tlr3, Tmbim1, Tmcc3, Tmeff1, Tmem117, Tmem125, Tmem132b, Tmem179, Tmem229a, Tmem278, Tmem63a, Tmie, Tmsb4x, Tnfaip6,
Tnfrsf1b, Tprkb, Trem2, Trim36, Trps1, Twsg1, Tyrobp, Uchl1, Unc93b1, Vtn, Vxn, Wipf1, Zcchc12, Zcchc24, Zdhhc22, Zmat4, Zswim6, Zwint
